Organism: Homo sapiens
Source: Enrichr library Table Mining of CRISPR Studies
Set type: hits from tables of published CRISPR screens

Genes (14):
- ELMOD1 (ELMO domain containing 1)
- OTOA (otoancorin)
- USH1C (USH1 protein network component harmonin)
- COL9A2 (collagen type IX alpha 2 chain)
- ADGRV1 (adhesion G protein-coupled receptor V1)
- SRRM4 (serine/arginine repetitive matrix 4)
- CIB2 (calcium and integrin binding family member 2)
- ILDR1 (immunoglobulin like domain containing receptor 1)
- CLRN1 (clarin 1)
- OCM (oncomodulin)
- GIPC3 (GIPC PDZ domain containing family member 3)
- GATA2 (GATA binding protein 2)
- MYO7A (myosin VIIA)
- TPRN (taperin)

Gene set: Hearing loss impc novel known, PMC5638796 (Table1)
Study: PMC5638796
